Organism: Homo sapiens
Source: Enrichr library LINCS L1000 CRISPR KO Consensus Sigs
Set type: genes differentially expressed after knockdown, knockout, mutation or overexpression of the named gene
Resource: https://maayanlab.cloud/sigcom-lincs/#/Download

Up-regulated or higher (247):
A2M, ABCA8, ABCC3, ACSL5, ACTA2, ACTG2, ADM, ADORA2B, AKAP12, AKR7A2, ALDH1A3, AMIGO2, AMPD3, ANXA10, AP1S2, APOC2, APOD, ARHGEF6, ASAP1, ASPN, ATP1A1, AXL, BCHE, BEX1, BNC2,
BPHL, BST2, C3, C7, CA2, CAMK2N1, CAPN3, CASP2, CCL20, CEBPB, CFI, CLEC2B, CNIH4, CNPY3, COL15A1, COL4A5, COL6A3, COX17, COX7C, CPM, CST6, CTSA, CTSC, CTSH, CTSL,
CX3CR1, CXCL14, CXCL8, DDX60, DEFB1, DEGS1, DKK1, DLC1, DLK1, DNAJA3, EDEM3, EEF1D, EGR3, EIF5A, ELF4, ENC1, EPHX1, EPS8, ETV5, F3, FABP4, FAM162A, FAP, FCGBP, FN1,
FNDC3B, FSTL1, FTH1, GALNT10, GAPDH, GDF15, GEM, GNAS, GNG5, GPRC5A, GREM1, GYPC, HAL, HDAC9, HERC6, HEY1, HOXB2, HOXB6, HOXC6, HSPA1A, HTRA1, IER5, IFI27, IFI44, IFI44L,
IFI6, IFIT1, IFIT3, IGF2BP3, IKBKE, IL6, IL6ST, IRF7, ISG15, ITM2A, JMJD6, KRT23, LAMA2, LAMA4, LAMP5, LAPTM4B, LGALS3BP, LIF, LIMCH1, LITAF, LMO2, LOXL2, LPL, LPP, LRRC17,
LSM5, LY6E, LY86, MAFF, MARCKS, MARCKSL1, MBOAT7, MBP, MEIS2, MGLL, MITF, MLPH, MMD, MMP11, MOXD1, MTUS1, MVP, MX1, MX2, MYH10, MYH11, MYLK, NDUFA3, NFKBIA, NID1,
NQO1, NR2F2, NRN1, NRP1, NT5E, NVL, OAS1, OAS3, OASL, OBSL1, OLFML3, OPHN1, OSBPL3, P4HA1, PADI2, PAM, PARP4, PCDH17, PCM1, PEG10, PHLDA2, PIEZO2, PIP4K2A, PLAAT3, PLAAT4,
PLAC8, PLAT, PLPP2, POPDC3, PSMA7, PTGER3, PTX3, PYCARD, QSOX1, RALB, RASSF2, RBMS1, RBP1, RGS1, RGS10, RGS4, RNASET2, RPL36, RPS4Y1, RSL1D1, RUNX1, SCD5, SCG2, SCG5, SCNN1B,
SEC61G, SEMA3A, SERPINE1, SFRP1, SGCE, SH2B3, SLC16A3, SLC20A1, SLC35G2, SLC43A3, SLIT2, SNAI2, SP110, SPARC, SPATS2L, SPRY1, SPRY4, SRPX, SRPX2, STARD13, STC1, TBC1D8, TENT5A, TFPI2, TFRC,
TGFA, TGFBI, TGFBR2, TGFBR3, THBS2, TIMM9, TIMP3, TMED5, TMEM204, TMEM255A, TNFSF4, TNS3, TOX3, TPM4, TRPV2, UCP2, USP13, USP7, WSB1, XAF1, YTHDF1, ZMYND8

Down-regulated or lower (242):
ABCB1, ACE2, ACTC1, ADD3, ADIRF, AKAP7, ALDH1A1, ALDH3A1, ALDH5A1, ALOX5, AMACR, ANO10, ANP32E, ANXA3, APOC3, ARG2, ARHGEF12, ASNS, ASPM, ASS1, ATP1B3, ATP8A1, BASP1, BMP2, BMP7,
BPGM, CALB1, CCDC85B, CCL18, CCND2, CCPG1, CD38, CD40, CD52, CD8A, CD9, CDC42EP3, CDH17, CDH3, CEACAM8, CENPE, CHAC1, CHI3L1, CHRDL1, CIAO3, CKAP4, CKB, CKS1B, CLIC2, CLIC3,
CLU, COL4A3, COX16, CPA3, CPS1, CRCT1, CRISP3, CSTA, CUX2, CXCL11, CXCL13, CXCL6, CXCL9, CYP1B1, CYP26B1, CYP2C8, CYP2E1, CYP3A4, DACH1, DEFA5, DEFA6, DSC3, DSG3, DSP, DUT,
EGFL6, EHHADH, EIF1AY, ELANE, ELN, EMP3, EPHX2, FABP6, FAM117A, FBXO3, FCN1, FGFBP1, FGFR3, FHL1, FKBP11, FMO3, FOLR1, GC, GIPC2, GLCE, GLUD1, GNPTAB, GSPT2, GSTA1, GSTA4,
GSTP1, GZMB, HBD, HDDC2, HEBP2, HIRA, HMG20B, HMGB1, HMGCS2, ID4, IFT74, IGFBP6, IL17RB, IL33R, IMPACT, IRF6, JCHAIN, KDM5A, KIF11, KIF15, KLK2, KRAS, KRT13, KRT14, KRT15,
KRT16, KRT17, KRT5, KRT6A, KRT6B, LACTB2, LBP, LCK, LMO4, LTA4H, LTBP4, LTF, LYZ, MAMLD1, MAP7, MCOLN1, MGAM, MMP10, MMP12, MMP3, MMP7, MMP9, MSMB, MYCL, MYO5C,
MYRIP, MZB1, NCF2, NEBL, NEFH, NEFM, NLK, NPL, NPR3, NTS, NUSAP1, OLFM1, OLFM4, ORM1, P3H2, PAGE4, PCOLCE2, PCP4, PDLIM4, PDZK1, PENK, PERP, PEX5, PGAM1, PIP5K1B,
PKP1, PLA2G2A, POU2AF1, PRTN3, PRUNE2, PSMD3, PSMD5, PTH2R, PVALB, PYROXD1, RAD23B, RAD51AP1, REG1A, REG1B, REG3A, RFC5, RNF41, RRAS, SC5D, SERPINB5, SERPINI1, SFN, SIRT3, SLC14A1, SLC17A3,
SLC1A1, SLC27A2, SLC2A2, SLC2A5, SLC38A1, SLC6A8, SLCO1B3, SMAD1, SOCS2, SPINT2, SPRR1B, SRD5A1, SRGN, STK26, SUB1, TARP, TFDP2, TFF1, TIMM22, TMEM106B, TNFRSF11B, TNNT1, TP53I3, TPD52L1, TPK1,
TPSAB1, TPSB2, TRIM29, TRIP13, TRMT61B, TSPYL4, UGT2B4, UNG, VAMP1, VNN1, VSNL1, XK, YWHAQ, ZBED2, ZNF165, ZNF302, ZNF423

Gene list: TOX
